# MGS161 Human juvenilie dermatomyositis v ctl PMID 11937576

Organism: Homo sapiens
Source: Enrichr library SysMyo Muscle Gene Sets
Set type: genes differentially expressed in disease samples or models against controls
Resource: http://sys-myo.rhcloud.com/

Up-regulated or higher (36):
- CXCL10 (C-X-C motif chemokine ligand 10)
- IFI35 (interferon induced protein 35)
- IFI27 (interferon alpha inducible protein 27)
- GBP1 (guanylate binding protein 1)
- GLG1 (golgi glycoprotein 1)
- POSTN (periostin)
- ZFP36L2 (ZFP36 like 2 zinc finger CCCH-type)
- LUM (lumican)
- CDKN1A (cyclin dependent kinase inhibitor 1A)
- HLA-A (major histocompatibility complex, class I, A)
- COL1A2 (collagen type I alpha 2 chain)
- TNFSF10 (TNF superfamily member 10)
- TRIM22 (tripartite motif containing 22)
- MX2 (MX dynamin like GTPase 2)
- OAS2 (2'-5'-oligoadenylate synthetase 2)
- BSG (basigin (Ok blood group))
- IRF7 (interferon regulatory factor 7)
- RP11-252A24.7
- NAPA (NSF attachment protein alpha)
- IFI44L (interferon induced protein 44 like)
- MYH8 (myosin heavy chain 8)
- MYH3 (myosin heavy chain 3)
- TAP1 (transporter 1, ATP binding cassette subfamily B member)
- VCAN (versican)
- CHRNA1 (cholinergic receptor nicotinic alpha 1 subunit)
- C1S (complement C1s)
- IFIT3 (interferon induced protein with tetratricopeptide repeats 3)
- CRYM (crystallin mu)
- MYBPH (myosin binding protein H)
- OAS1 (2'-5'-oligoadenylate synthetase 1)
- MX1 (MX dynamin like GTPase 1)
- GBP2 (guanylate binding protein 2)
- TNPO1 (transportin 1)
- THBS4 (thrombospondin 4)
- CALCB (calcitonin related polypeptide beta)
- TNC (tenascin C)

Study: PMID:11937576
